Organism: Homo sapiens
Source: Enrichr library LINCS L1000 Chem Pert
Set type: genes differentially expressed after treatment with a drug or compound
Resource: https://clue.io/

Up-regulated or higher (118):
- HTR5A (5-hydroxytryptamine receptor 5A)
- CDC14A (cell division cycle 14A)
- LMX1B (LIM homeobox transcription factor 1 beta)
- ZNF132 (zinc finger protein 132)
- WNT7A (Wnt family member 7A)
- CAPRIN1 (cell cycle associated protein 1)
- SMYD3 (SET and MYND domain containing 3)
- AASS (aminoadipate-semialdehyde synthase)
- ITGB1BP1 (integrin subunit beta 1 binding protein 1)
- DPF2 (double PHD fingers 2)
- PDE4DIP (phosphodiesterase 4D interacting protein)
- NRF1 (nuclear respiratory factor 1)
- DAPK1 (death associated protein kinase 1)
- AAGAB (alpha and gamma adaptin binding protein)
- LOXL1 (lysyl oxidase like 1)
- CASKIN2 (CASK interacting protein 2)
- FBXO7 (F-box protein 7)
- HMOX1 (heme oxygenase 1)
- PHKA1 (phosphorylase kinase regulatory subunit alpha 1)
- PMPCA (peptidase, mitochondrial processing subunit alpha)
- WFDC8 (WAP four-disulfide core domain 8)
- ITGA4 (integrin subunit alpha 4)
- HNRNPA3 (heterogeneous nuclear ribonucleoprotein A3)
- ATP6V0A1 (ATPase H+ transporting V0 subunit a1)
- RPA1 (replication protein A1)
- VCL (vinculin)
- EPS8 (EGFR pathway substrate 8, signaling adaptor)
- WSB2 (WD repeat and SOCS box containing 2)
- JUN (Jun proto-oncogene, AP-1 transcription factor subunit)
- PLCE1 (phospholipase C epsilon 1)
- CCND2 (cyclin D2)
- COIL (coilin)
- ATP11B (ATPase phospholipid transporting 11B (putative))
- PRPF18 (pre-mRNA processing factor 18)
- BCKDK (branched chain keto acid dehydrogenase kinase)
- NPEPL1 (aminopeptidase like 1)
- DTL (denticleless E3 ubiquitin protein ligase adapter)
- ERLIN1 (ER lipid raft associated 1)
- GUF1 (GTP binding elongation factor GUF1)
- ADARB1 (adenosine deaminase RNA specific B1)
- SFRP1 (secreted frizzled related protein 1)
- CDH3 (cadherin 3)
- NRXN2 (neurexin 2)
- ULK2 (unc-51 like autophagy activating kinase 2)
- KCNMA1 (potassium calcium-activated channel subfamily M alpha 1)
- SMC1A (structural maintenance of chromosomes 1A)
- NOS2 (nitric oxide synthase 2)
- HUS1 (HUS1 checkpoint clamp component)
- PLPBP (pyridoxal phosphate binding protein)
- IFT122 (intraflagellar transport 122)
- PTGDR (prostaglandin D2 receptor)
- NPBWR2 (neuropeptides B and W receptor 2)
- PTPN22 (protein tyrosine phosphatase non-receptor type 22)
- SOX11 (SRY-box transcription factor 11)
- TCP11L1 (t-complex 11 like 1)
- CEP76 (centrosomal protein 76)
- DNMT1 (DNA methyltransferase 1)
- TBC1D1 (TBC1 domain family member 1)
- ITPK1 (inositol-tetrakisphosphate 1-kinase)
- TG (thyroglobulin)
- ATP2B3 (ATPase plasma membrane Ca2+ transporting 3)
- KCNK5 (potassium two pore domain channel subfamily K member 5)
- IFRD1 (interferon related developmental regulator 1)
- AGO2 (argonaute RISC catalytic component 2)
- SLC4A4 (solute carrier family 4 member 4)
- TCF3 (transcription factor 3)
- PTN (pleiotrophin)
- IPO9 (importin 9)
- ALG8 (ALG8 alpha-1,3-glucosyltransferase)
- NR0B1 (nuclear receptor subfamily 0 group B member 1)
- PTK2B (protein tyrosine kinase 2 beta)
- NR0B2 (nuclear receptor subfamily 0 group B member 2)
- PKLR (pyruvate kinase L/R)
- SYNGR3 (synaptogyrin 3)
- CPD (carboxypeptidase D)
- STIMATE (STIM activating enhancer)
- IMPG1 (interphotoreceptor matrix proteoglycan 1)
- ALDH18A1 (aldehyde dehydrogenase 18 family member A1)
- CYP1A2 (cytochrome P450 family 1 subfamily A member 2)
- CDHR1 (cadherin related family member 1)
- TNK2 (tyrosine kinase non receptor 2)
- JMJD6 (jumonji domain containing 6, arginine demethylase and lysine hydroxylase)
- MLEC (malectin)
- EIF3M (eukaryotic translation initiation factor 3 subunit M)
- DBI (diazepam binding inhibitor, acyl-CoA binding protein)
- MARS1 (methionyl-tRNA synthetase 1)
- EMILIN1 (elastin microfibril interfacer 1)
- CEP97 (centrosomal protein 97)
- REEP4 (receptor accessory protein 4)
- IDS (iduronate 2-sulfatase)
- ADCYAP1 (adenylate cyclase activating polypeptide 1)
- HAX1 (HCLS1 associated protein X-1)
- WASHC3 (WASH complex subunit 3)
- PKP3 (plakophilin 3)
- PTPRJ (protein tyrosine phosphatase receptor type J)
- CHAC1 (ChaC glutathione specific gamma-glutamylcyclotransferase 1)
- HUNK (hormonally up-regulated Neu-associated kinase)
- CHRNA5 (cholinergic receptor nicotinic alpha 5 subunit)
- PNLIPRP2 (pancreatic lipase related protein 2 (gene/pseudogene))
- ABCD3 (ATP binding cassette subfamily D member 3)
- HBB (hemoglobin subunit beta)
- NR3C1 (nuclear receptor subfamily 3 group C member 1)
- MPZL1 (myelin protein zero like 1)
- PATJ (PATJ crumbs cell polarity complex component)
- BCL10 (BCL10 immune signaling adaptor)
- BTF3P11 (basic transcription factor 3 pseudogene 11)
- ITGB3 (integrin subunit beta 3)
- NR2F6 (nuclear receptor subfamily 2 group F member 6)
- PMP22 (peripheral myelin protein 22)
- PDGFRA (platelet derived growth factor receptor alpha)
- NEMP1 (nuclear envelope integral membrane protein 1)
- CEP72 (centrosomal protein 72)
- LSM14A (LSM14A mRNA processing body assembly factor)
- IDUA (alpha-L-iduronidase)
- ALOX5AP (arachidonate 5-lipoxygenase activating protein)
- HECA (HECA ribonucleoprotein granule regulator)
- SLC4A5 (solute carrier family 4 member 5)
- ST3GAL6 (ST3 beta-galactoside alpha-2,3-sialyltransferase 6)

Down-regulated or lower (75):
- ABHD5 (abhydrolase domain containing 5, lysophosphatidic acid acyltransferase)
- ACSBG1 (acyl-CoA synthetase bubblegum family member 1)
- ADAM17 (ADAM metallopeptidase domain 17)
- ADGRB3 (adhesion G protein-coupled receptor B3)
- ADM (adrenomedullin)
- AGL (amylo-alpha-1,6-glucosidase and 4-alpha-glucanotransferase)
- AKR1C1 (aldo-keto reductase family 1 member C1)
- AP3S2 (adaptor related protein complex 3 subunit sigma 2)
- ARFRP1 (ARF related protein 1)
- ARHGAP25 (Rho GTPase activating protein 25)
- ARHGAP35 (Rho GTPase activating protein 35)
- ARPP19 (cAMP regulated phosphoprotein 19)
- ASMT (acetylserotonin O-methyltransferase)
- B4GALT1 (beta-1,4-galactosyltransferase 1)
- BAHD1 (bromo adjacent homology domain containing 1)
- BCL7A (BAF chromatin remodeling complex subunit BCL7A)
- BEX4 (brain expressed X-linked 4)
- BHMT2 (betaine--homocysteine S-methyltransferase 2)
- BLNK (B cell linker)
- BLOC1S1 (biogenesis of lysosomal organelles complex 1 subunit 1)
- CAPRIN2 (caprin family member 2)
- CASP10 (caspase 10)
- CD6 (CD6 molecule)
- CD80 (CD80 molecule)
- CDC42BPA (CDC42 binding protein kinase alpha)
- CDH2 (cadherin 2)
- CDK10 (cyclin dependent kinase 10)
- CEMP1 (cementum protein 1)
- CENPS (centromere protein S)
- CEP135 (centrosomal protein 135)
- CEP57 (centrosomal protein 57)
- CHAT (choline O-acetyltransferase)
- CORO1A (coronin 1A)
- CREBBP (CREB binding lysine acetyltransferase)
- CRYAB (crystallin alpha B)
- CYB5B (cytochrome b5 type B)
- DBI (diazepam binding inhibitor, acyl-CoA binding protein)
- DDX19A (DEAD-box helicase 19A)
- DENND3 (DENN domain containing 3)
- DEPDC1 (DEP domain containing 1)
- DLGAP1 (DLG associated protein 1)
- DRD1 (dopamine receptor D1)
- DYNLL1 (dynein light chain LC8-type 1)
- ECEL1 (endothelin converting enzyme like 1)
- EPHA3 (EPH receptor A3)
- EXTL1 (exostosin like glycosyltransferase 1)
- EYA2 (EYA transcriptional coactivator and phosphatase 2)
- FAM13B (family with sequence similarity 13 member B)
- FGFR2 (fibroblast growth factor receptor 2)
- GAL (galanin and GMAP prepropeptide)
- GARS1 (glycyl-tRNA synthetase 1)
- GLP2R (glucagon like peptide 2 receptor)
- H4C4 (H4 clustered histone 4)
- HESX1 (HESX homeobox 1)
- HLA-DRA (major histocompatibility complex, class II, DR alpha)
- HOOK1 (hook microtubule tethering protein 1)
- IGFBP1 (insulin like growth factor binding protein 1)
- IL1R1 (interleukin 1 receptor type 1)
- IVNS1ABP (influenza virus NS1A binding protein)
- KDSR (3-ketodihydrosphingosine reductase)
- MAPKAPK5 (MAPK activated protein kinase 5)
- NR5A1 (nuclear receptor subfamily 5 group A member 1)
- NR5A2 (nuclear receptor subfamily 5 group A member 2)
- NRAS (NRAS proto-oncogene, GTPase)
- OPLAH (5-oxoprolinase, ATP-hydrolysing)
- PLAC4 (placenta associated 4)
- PPIL2 (peptidylprolyl isomerase like 2)
- PPP2R5D (protein phosphatase 2 regulatory subunit B'delta)
- PRKACA (protein kinase cAMP-activated catalytic subunit alpha)
- RUVBL1 (RuvB like AAA ATPase 1)
- RXYLT1 (ribitol xylosyltransferase 1)
- SPEN (spen family transcriptional repressor)
- STAMBP (STAM binding protein)
- TSEN2 (tRNA splicing endonuclease subunit 2)
- VAT1 (vesicle amine transport 1)

Gene set: CPC006 SKM1 6H-BRD-K68548958-20.0
